Organism: Homo sapiens
Source: Enrichr library LINCS L1000 Chem Pert Consensus Sigs
Set type: genes differentially expressed after treatment with a drug or compound
Resource: https://maayanlab.cloud/sigcom-lincs/#/Download

Up-regulated or higher (248):
IFI27, WFDC1, SERPINF1, CDH19, OLFM4, LXN, AHNAK2, VIL1, RGS16, TPCN1, PAN2, F3, COL4A1, S100A8, SELENBP1, TPSB2, CDC42EP3, FADS2, TMEM176A, KCNK3, TFF3, SCGB2A1, CFB, GALNT6, MX2,
S100A4, AVIL, FXYD6, HEPH, PBX3, C1S, PCSK1, CANT1, LGALS3BP, CXCL9, SPRY2, SPINK5, SPRY4, ABCC3, INSR, SDC1, HNRNPL, KANK1, FCGBP, LEF1, PCOLCE, S100A9, ADIRF, TRIM29, TXN,
ADCY1, CSRP1, SPARCL1, PLAC8, SPINT1, STMN2, HPGDS, HEY1, NID2, EPS8, CENPE, EMID1, PARVA, PRDX4, CAMK2N1, TIMP3, FGFBP1, SSPN, DDR2, STON1, GULP1, S100A14, ISLR, IDO1, GPR161,
CXCL14, ACOX2, SERPINA1, TMEM35A, LY86, CLC, FRZB, DES, SCGB1D2, LAMA4, PLN, ARNT2, PTN, NOS3, IFITM1, SPINK1, CPE, NEFH, CEACAM5, DERA, TRIB2, IFIT1, TRIO, PDGFRA, SNAP25,
PXDN, PXMP2, PHLDA2, OLFML2A, DNASE1L3, SLC26A2, TSPAN12, PLXNC1, SCD, SNX7, TAGLN, ASPM, LPP, ROBO1, MUC5B, PRUNE2, FOXF1, SERPINA5, ACSL5, ALOX5, ACTA2, GREM1, KLHL9, ZFPM2, GNA15,
HSD11B2, DST, AQP3, CEACAM6, LY6E, RNASE1, HMGB3, LHFPL2, AOC1, LAMP5, MXRA5, SCNN1A, COX5B, COL6A2, FBLN1, SLC30A1, TUBB2B, GTPBP8, A2M, MID1, CLIC5, FXYD3, AGT, BST2, TST,
LGR4, MEIS1, TENT4A, NDUFS6, RAI2, DNAJB6, ARHGEF10, MALL, TMEM176B, PLAU, ASS1, MICALL2, CHGA, GMFB, ITGA8, VSNL1, PTCH1, IGFBP5, TNFRSF21, LTBP1, CHGB, ACOT7, CD320, PTPN3, GDPD3,
JAM3, ASNS, CHAC1, C1QB, FSTL1, ECM1, LGALS1, MEST, TPSAB1, COL6A1, IFITM2, PDZRN3, CDC20, DLC1, MGP, SVEP1, SLCO2A1, MATN2, CHD1L, SMTN, OLFM1, STC1, EMP2, CEACAM1, ZNF83,
MTMR11, FABP1, ANK2, SATB2, GPA33, SMC1A, ATP10B, S100P, PRSS8, RHOBTB3, GATM, LPAR1, ANGPTL2, CEMIP, KRT23, CDH1, RAPGEF5, PI3, MBOAT2, FERMT1, SEMA5A, EPHB3, MPZL2, NID1, VCL,
PMP22, NPTX1, MGLL, MTUS1, TCTA, RGS5, OLFML3, AOPEP, RANBP1, PRDX2, SAMD4A, PTTG1, WFS1, CRABP2, RAMP3, TMPRSS4, VEGFA, PLAT, DPP4, C1QA, HBB, COL6A3, TNC

Down-regulated or lower (245):
ZNF91, ADRB2, IKZF1, MEF2C, PDE4DIP, GADD45B, NEU1, RIPOR2, SCGB1A1, VNN2, UQCRH, RAB5A, DNASE2, PGC, ABR, MAP1LC3B, FABP4, PTHLH, CD52, RAC2, RAB11FIP1, TNFSF10, NDFIP1, SYNE1, IRX5,
OXSR1, RAB27A, TLE4, PRKCH, ALDH1A1, AKR1C3, CLU, GPR88, HIPK3, CARMIL1, BUD23, RRS1, IQGAP2, CCDC47, KLF4, PAWR, APBB1IP, PLD3, SERP1, SLFN12, ALCAM, PDGFC, AMACR, ABHD4, FLI1,
SRP54, ATP6V1D, GALNT3, MCL1, C5AR1, MICALL1, PLAUR, SGK1, ITGB3, ELL2, SIK1, PNKP, ZNF394, MCTP1, CLGN, GHR, CD36, YME1L1, AKIRIN1, LTBR, SNX11, PRKACB, UBE2E1, AQP9, GABARAPL1,
G6PD, JMJD6, SNAPC1, PBXIP1, ATP2B1, NMT2, MED6, PIP5K1A, MLF2, EAPP, TBC1D31, PRPF4, DLK1, GNL3, DCK, PLK2, GNPTAB, NUDT9, ERBB4, COPA, SLC2A3, ZMAT3, GNA13, PEA15, TXNIP,
TGFBR2, ERGIC3, FUCA1, MLF1, TPD52L1, VCAN, IFI16, EGR4, DLX2, HACD1, BCL11B, GASK1B, RBM3, SIRT3, CADM1, ABI1, IL13RA2, DZANK1, TRIM38, NFATC3, TMEM268, KRT14, CALB1, UBE2E3, FABP7,
FOSB, HSPA14, PTPN4, SMARCA1, POLG2, ADIPOQ, RASGRP1, HSPH1, PPP1R16B, SLC25A14, TMEM47, STK10, CYP1B1, CLEC2D, MS4A1, DRC9, TGFB1, YIPF5, GNL2, PLOD1, ITK, PHTF1, CXCL8, SFPQ, SOSTDC1,
CASP10, RBM47, HOXA1, ITGBL1, FPGS, CXCL2, STAT3, TLR4, ETNPPL, WIF1, MAGEA3, PRKD2, COL8A1, MAGEA6, SRSF11, KRT10, FKBP14, ARPP21, ZNF226, AKR1C1, DNAJB1, ERBIN, IRS2, MYBPC1, EFHC2,
CTSS, MAGEB2, SELL, CX3CR1, DAPK1, TCEAL9, COL2A1, G3BP2, DAZAP2, CDC123, FCMR, RNF11, SSBP2, MARK4, PRKAR1A, RHOB, HLA-B, CAPZB, TOB1, BAD, FOXC1, ING2, EGR2, BIK, F5,
CXCL5, SHQ1, PEG10, DNTT, FOSL2, GRB2, CCN3, CALCRL, KDM3A, CDKN1A, LMO4, DDOST, MAGEA12, HAVCR1, MAST3, SF3B4, LTF, GNAI1, ITPR1, VNN1, E2F2, CLDN8, CLPX, CEP76, ZFAND5,
F2RL1, UCHL1, ANXA10, ZBBX, ARF4, P4HTM, TDO2, HLA-A, LBP, ANO3, NPL, ZNF430, COPS7A, TSPYL5, IL32, SAMHD1, SPP1, KRT17, BAX, MYLK

Gene list: Mibampator
